Set: Magnitude Ifn-G Fine-Tuned Ifng-As1 GSE132531 1
Species: Mus musculus
Database: Enrichr library RNAseq Automatic GEO Signatures Mouse
Study: GSE132531
Set type: genes differentially expressed between conditions of a GEO RNA-seq study

Up-regulated or higher (250):
1810024B03Rik, 2810047C21Rik1, 3830403N18Rik, 4930431P19Rik, Aasdhppt, Aatf, AC149090.1, Actb-ps1, Adrm1b, Apof, App, B3gnt8, B4galt6, C130050O18Rik, Camk2b, Capg, Ccdc50-ps, Cd72, Cdk5rap1, Cenpw, Cep85, Cfap210, Chd9, Churc1, Cimip5,
Cldn19, Cnbd2, Cntf, Commd1, Coq10b, Cox7c-ps1, Cpt1c, Cript, Cux2, Cyp2d22, Dapl1, Dkkl1, Dynlt1b, Efcab7, Eln, Eno3, Erdr1x, Ermard, Eva1c, Exosc9, Fam151b, Fbxl2, Ferry3, Fn3krp, Fra10ac1,
Gabra2, Gabrb1, Gm10036, Gm10157, Gm10240, Gm10263, Gm10284, Gm10420, Gm10709, Gm11225, Gm11263, Gm11539, Gm11847, Gm12091, Gm12161, Gm12182, Gm12397, Gm12503, Gm12693, Gm12726, Gm12918, Gm13167, Gm13268, Gm13333, Gm13370,
Gm13508, Gm13864, Gm14336, Gm14419, Gm14438, Gm14650, Gm14667, Gm15304, Gm15515, Gm16061, Gm16103, Gm16416, Gm16477, Gm17799, Gm19029, Gm20716, GM20721, GM21967, Gm21983, GM21987, Gm28438, Gm3617, Gm37025, Gm38317, Gm4034,
Gm42715, Gm42814, Gm43028, Gm43155, Gm4459, Gm44609, Gm45062, Gm4750, Gm5070, Gm5879, Gm6030, Gm6139, Gm6266, Gm6285, Gm6563, Gm6863, Gm7206, Gm7353, Gm7565, Gm7589, Gm7722, Gm7860, Gm7867, Gm8355, Gm8565,
Gm8606, Gm9083, Gm9146, Gm9162, Gm9521, Gm9531, Gnaz, Grb7, H1f2, H1f4, H2ac12, H2ac20, H2ac22, H3c6, H4c18, H4c3, Hddc2, Hmces, Hormad2, Hoxb1, Hsd17b11, Ift20, Insl6, Isoc2a, Katna1,
Klhl31, Krt7, Larp7, Llph, Ltbp1, MARC2, Mblac2, Mc1r, Mcmdc2, Me3, Med28, Mettl18, Mid1, Miga1, Mnat1, Msantd4, Mthfsl, Mtln, Naprt, Nat8f1, Ndufa8, Ngdn, Nlgn1, Npffr1, Pafah1b3,
Pak2, Pdcd5, Pde6h, Pecam1, Plcd3, Plp2rt, Plxdc1, Plxna4, Pnkp, Ppp1r36dn, Prom1, Ptges, Pyroxd2, Rab4a, Rbmx2, Rcn1, Rd3, Rec8, Rgcc, Rnf8, RP23-296K6.1, RP24-364D22.5, Rpl18-ps2, Rpl19-ps11, Rpl23a-ps3,
Rpl27a-ps4, Rpl36-ps12, Rpl7a-ps10, Rpl7a-ps7, Rps2-ps10, Rps27a-ps3, Rps8-ps2, Rpsa-ps1, Runx1t1, Rwdd3, Ryr3, Sdhaf4, Sem1, Serpinc1, Slc35g1, Slc7a7, Slx1b, Sox11, Spaca1, Srsf3-ps, Stox2, Stx1b, Syndig1l, Tatdn1, Tcea1-ps1,
Tceal3, Tead2, Tigd3, Tmem267, Tmem91, Tmprss13, Tmsb10b, Tnfrsf11b, Tnnc1, Tnni1, Tprkb, Trav12n-3, Trav9d-4, Trim2, Trnt1, Tssk4, Tstd3, Tuba8, Tulp2, Uxt, Vcp-rs, Wdr55, Yjefn3, Zcrb1, Zfp972

Down-regulated or lower (250):
Btbd3, Etv4, Wdr48, Sh3gl2, Prdm4, Mtus2, Tmed8, Mark4, B4galt2, Sgip1, Zfp467, 2610021A01Rik, Mast3, Tmem170, Atrn, Prokr2, Zfp39, Gm9726, Prkcz2, Mtcl2, Gm14760, Bak1, Gm28778, Dnmbp, A130051J06Rik,
Rasal2, Rab6b, Ppp2r5e, Gm15682, Zfp239, Kdm5c, Foxp4, Syne3, Cfap300, Cnnm4, Pcsk9, Slc37a2, Cntnap1, 4931422A03Rik, Man2b2, Usp11, Stac2, Capn15, Pard3b, Arrdc4, RP23-218K15.5, Atxn2l, Neurl2, Tas1r3, Hykk,
Zfp7, Fam8a1, GM17349, Gm10110, Nfic, Vps33b, Gm5559, Mfsd6, Zc3h4, Zfp617, Samd4b, Gm13092, Eps8l1, Kcna3, Rpusd2, Noct, Dpm1, Pdpr, Mbtps2, Lrrc73, Ell, Atxn2, Was, Wdr31, Kdm1b,
Kctd17, Ccdc7b, Mpc1-ps, Gm26558, Pced1a, Mnt, Kcnq5, Pde5a, Six5, Gm12928, Gm37988, Cbll1, Lix1l, Gm26571, Tmc8, Aqp11, Zmiz2, Gm9436, Sack1g, Gm12380, Efnb2, Myo15a, 9230104M06Rik, Arhgap32, Acvr1,
Pwwp4b, Trav9n-4, Sh3pxd2b, Phf12, Wiz, Reep2, Slc15a4, Marchf9, Nrip2, Ddhd2, Btaf1, Adnp, Ppp1r18, Entpd4b, Etv5, Gm14048, Smurf2, Gm20689, Mbd1, Arid3b, Mrs2, Gm2223, Nr2c1, Trav3-4, Zfp72,
Pm20d2, Zfp984, Angptl2, Cfap74, Wnk2, Sh2b2, Usp49, Klf10, Rpl10-ps6, Capn11, Igsf9b, Gm14633, Frmd4a, Josd1, Tarbp1, Gm2606, Rasgrf1, Zfp934, Eng, Dnmt3b, Rbpj-ps3, Esm1, Gm28539, Gm5550, Gm14288,
Pomt1, Zbtb5, GM17661, Ttbk1, Eif4ebp2, 2900026A02Rik, Gm20939, Arl8a, Dennd11, Midn, Zfp59, Ide, Dvl3, E030037K01Rik, S100a4, Styx, Cep85l, Zxda, Gm2541, Art5, Plxnd1, Sp2, Zfp930, Kdm6a, Cherp,
Zfp62, Zfp526, Ccdc116, Zfp558, Arhgap21, Gga3, Moap1, Wbp11, Zfp719, Mtfmt, Naaladl1, Zfp687, Golph3l, Dagla, H6pd, Slc25a23, Zfp971, Wdr81, Zfp992, Cnot3, Stag3, Hif3a, Gm3055, Cfb, Rtkn,
Ccnk, Cnnm1, Mbd6, Slc29a4, Ksr1, Ubtd2, B930094E09Rik, Bcl7a, Gm45015, Myrf, Tfpi, Ccdc85c, Jmjd4, BC106179, Gm9722, Synj2, Gm10642, Plcb3, Gm16867, Fam135b, Fam120c, Hcn2, Fndc9, Rnf44, Entpd4,
Slmap, Zfp973, Plekho2, Arhgap35, Galnt2, Slc41a1, Npcd, Zfp68, Gm5784, Wdtc1, Smn1, Fv1, Zfp125, Sf3a2, Lrrc61, Rtp3, Gm17641, Ogdhl, Cryz, Il17d, Pcdhgc3, Bltp3a, Rpsa-ps2, Adcy3, Gsg1l
